# BRD-A26002865_V4877_HCC515_6.0_h_10.0_um

Organism: Homo sapiens
Source: Harmonizome dataset LINCS L1000 CMAP Signatures of Differentially Expressed Genes for Small Molecules
Set type: small molecule perturbation
Association: gene-small molecule associations by differential expression of gene following small molecule perturbation
Measurement: gene expression by L1000 assay

Increased expression (148):
- SNHG32 (small nucleolar RNA host gene 32)
- CDKN2AIP (CDKN2A interacting protein)
- KLF10 (KLF transcription factor 10)
- FOS (Fos proto-oncogene, AP-1 transcription factor subunit)
- GADD45B (growth arrest and DNA damage inducible beta)
- SRSF7 (serine and arginine rich splicing factor 7)
- FNBP4 (formin binding protein 4)
- THUMPD2 (THUMP domain 2 tRNA and snRNA guanosine methyltransferase)
- BCL3 (BCL3 transcription coactivator)
- FOSB (FosB proto-oncogene, AP-1 transcription factor subunit)
- ARID4B (AT-rich interaction domain 4B)
- CYP1A1 (cytochrome P450 family 1 subfamily A member 1)
- SMNDC1 (survival motor neuron domain containing 1)
- NAA16 (N-alpha-acetyltransferase 16, NatA auxiliary subunit)
- GTPBP8 (GTP binding protein 8)
- NFKB2 (nuclear factor kappa B subunit 2)
- NR4A1 (nuclear receptor subfamily 4 group A member 1)
- ZFP36 (ZFP36 zinc finger CCCH-type)
- SRSF11 (serine and arginine rich splicing factor 11)
- DUSP2 (dual specificity phosphatase 2)
- CDKN1C (cyclin dependent kinase inhibitor 1C)
- CYP1B1 (cytochrome P450 family 1 subfamily B member 1)
- TRA2A (transformer 2 alpha homolog)
- BIRC3 (baculoviral IAP repeat containing 3)
- SPEN (spen family transcriptional repressor)
- ADM (adrenomedullin)
- IGF1 (insulin like growth factor 1)
- ZCCHC8 (zinc finger CCHC-type containing 8)
- RHOB (ras homolog family member B)
- 1060P11.3
- DUSP4 (dual specificity phosphatase 4)
- MAPK1IP1L (mitogen-activated protein kinase 1 interacting protein 1 like)
- LIPG (lipase G, endothelial type)
- UPF2 (UPF2 regulator of nonsense mediated mRNA decay)
- EGR3 (early growth response 3)
- BHLHE40 (basic helix-loop-helix family member e40)
- MAFF (MAF bZIP transcription factor F)
- C1R (complement C1r)
- ETS1 (ETS proto-oncogene 1, transcription factor)
- PSPC1 (paraspeckle component 1)
- ODC1 (ornithine decarboxylase 1)
- RIPK2 (receptor interacting serine/threonine kinase 2)
- ATF3 (activating transcription factor 3)
- TSC22D1 (TSC22 domain family member 1)
- RPL17 (ribosomal protein L17)
- LDLR (low density lipoprotein receptor)
- FOXC1 (forkhead box C1)
- INTS6 (integrator complex subunit 6)
- NR4A2 (nuclear receptor subfamily 4 group A member 2)
- RRAGD (Ras related GTP binding D)
- CRY1 (cryptochrome circadian regulator 1)
- KRT17 (keratin 17)
- DDX10 (DEAD-box helicase 10)
- COL10A1 (collagen type X alpha 1 chain)
- IGHMBP2 (immunoglobulin mu DNA binding protein 2)
- CXCL8 (C-X-C motif chemokine ligand 8)
- CNOT4 (CCR4-NOT transcription complex subunit 4)
- KDM5B (lysine demethylase 5B)
- KLF6 (KLF transcription factor 6)
- PDLIM5 (PDZ and LIM domain 5)
- H2AC8 (H2A clustered histone 8)
- TXNL4B (thioredoxin like 4B)
- NUDT9 (nudix hydrolase 9)
- CILP (cartilage intermediate layer protein)
- DDB2 (damage specific DNA binding protein 2)
- HSPH1 (heat shock protein family H (Hsp110) member 1)
- EGR2 (early growth response 2)
- SERPINA5 (serpin family A member 5)
- IFRD1 (interferon related developmental regulator 1)
- H1-2 (H1.2 linker histone, cluster member)
- HMGCS1 (3-hydroxy-3-methylglutaryl-CoA synthase 1)
- PPP1R15A (protein phosphatase 1 regulatory subunit 15A)
- RELB (RELB proto-oncogene, NF-kB subunit)
- NFKBIA (NFKB inhibitor alpha)
- RDX (radixin)
- NRIP1 (nuclear receptor interacting protein 1)
- SAT1 (spermidine/spermine N1-acetyltransferase 1)
- HES1 (hes family bHLH transcription factor 1)
- KYNU (kynureninase)
- TXNDC9 (thioredoxin domain containing 9)
- PTBP2 (polypyrimidine tract binding protein 2)
- MICU2 (mitochondrial calcium uptake 2)
- DDIT3 (DNA damage inducible transcript 3)
- ICAM1 (intercellular adhesion molecule 1)
- SIK1 (salt inducible kinase 1)
- H2BC5 (H2B clustered histone 5)
- IRF1 (interferon regulatory factor 1)
- MKLN1 (muskelin 1)
- RSRC2 (arginine and serine rich coiled-coil 2)
- CADM1 (cell adhesion molecule 1)
- TSPYL5 (TSPY like 5)
- GPATCH8 (G-patch domain containing 8)
- DUSP1 (dual specificity phosphatase 1)
- DUSP10 (dual specificity phosphatase 10)
- TSC22D2 (TSC22 domain family member 2)
- NR3C1 (nuclear receptor subfamily 3 group C member 1)
- DDX42 (DEAD-box helicase 42)
- TLK2 (tousled like kinase 2)
- RGS2 (regulator of G protein signaling 2)
- RGS1 (regulator of G protein signaling 1)
- NUP58 (nucleoporin 58)
- H2AC6 (H2A clustered histone 6)
- IER2 (immediate early response 2)
- JUNB (JunB proto-oncogene, AP-1 transcription factor subunit)
- TCIM (transcriptional and immune response regulator)
- RFTN1 (raftlin, lipid raft linker 1)
- NACA (nascent polypeptide associated complex subunit alpha)
- TNFAIP3 (TNF alpha induced protein 3)
- SMARCA4 (SWI/SNF related BAF chromatin remodeling complex subunit ATPase 4)
- CLK4 (CDC like kinase 4)
- JUN (Jun proto-oncogene, AP-1 transcription factor subunit)
- RNF111 (ring finger protein 111)
- GADD45A (growth arrest and DNA damage inducible alpha)
- RRP8 (ribosomal RNA processing 8)
- PRKRIP1 (PRKR interacting protein 1)
- DST (dystonin)
- ANXA1 (annexin A1)
- CCN2 (cellular communication network factor 2)
- ZNF451 (zinc finger protein 451)
- NFAT5 (nuclear factor of activated T cells 5)
- KHDRBS1 (KH RNA binding domain containing, signal transduction associated 1)
- FOSL1 (FOS like 1, AP-1 transcription factor subunit)
- TAF2 (TATA-box binding protein associated factor 2)
- GEM (GTP binding protein overexpressed in skeletal muscle)
- C1S (complement C1s)
- H2BC8 (H2B clustered histone 8)
- ORC5 (origin recognition complex subunit 5)
- DUSP5 (dual specificity phosphatase 5)
- PLK2 (polo like kinase 2)
- HP (haptoglobin)
- PHIP (PHIP subunit of CUL4-Ring ligase complex)
- CCN1 (cellular communication network factor 1)
- CHORDC1 (cysteine and histidine rich domain containing 1)
- DEPP1 (DEPP autophagy regulator 1)
- TAF1D (TATA-box binding protein associated factor, RNA polymerase I subunit D)
- CCNL1 (cyclin L1)
- SFRP4 (secreted frizzled related protein 4)
- KMO (kynurenine 3-monooxygenase)
- DNAJB1 (DnaJ heat shock protein family (Hsp40) member B1)
- PER1 (period circadian regulator 1)
- BRD2 (bromodomain containing 2)
- SIK3 (SIK family kinase 3)
- NFKBIE (NFKB inhibitor epsilon)
- VCPKMT (valosin containing protein lysine methyltransferase)
- EGR1 (early growth response 1)
- TIPARP (TCDD inducible poly(ADP-ribose) polymerase)
- IER5 (immediate early response 5)
- SCYL3 (SCY1 like pseudokinase 3)

Decreased expression (145):
GNAL, SERPINB3, CEMIP2, NETO2, CA12, RNASET2, SCARB2, ATP1B3, IMPA2, TMEM97, GET1, DPYSL2, RNASE6, LCN2, JAG1, BNIP3L, FCGRT, HEPH, CERK, GALNT12, NT5E, MAT2A, DERA, FUT8, TM9SF2,
PAM, VPREB1, PSAT1, CTSH, TSPAN13, OLFM4, CRYBG1, GPX2, JCHAIN, TMEM243, SORBS1, NMU, LBR, PTPRN2, PIR, ETV5, FAM3C, IDH1, LIPA, B3GNT1, BLNK, ADAMDEC1, GRN, DCK, COLEC12,
SERPINB4, PSPH, APLP2, EPN2, SLC16A1, SCNN1A, FABP5, PSCA, GNAQ, ALOX5AP, PGK1, PSD3, LYZ, RCAN1, TCF4, RNF128, FCGBP, CD200, ASAP2, SPTBN1, CLCA4, TNNT1, HMGB3, SPINK4, RNASE4,
RNASE1, LEF1, INAVA, FKBP1B, GNG11, HPGD, UXS1, NID1, MAN1A1, CHST15, LPCAT4, TSPAN7, CD320, BCL11A, SPINK5, SLC7A11, GSTP1, FGFR2, PROM1, PRSS3, PDIA4, HIRA, MEGF9, HNRNPA0, LASP1,
CRABP2, TMT1A, NQO1, ASPH, SFN, TMX1, SEL1L, RAB27A, HERPUD1, ERBB2, FGFR3, RXRA, CD58, PIK3C2B, PLBD1, ZMYND8, DOK4, CEACAM5, SLC25A6, GPD1L, PCP4, SDC1, MXRA7, KRT1, ME1,
PTPRE, PRUNE2, PPP1R3C, SPCS3, SST, RPA1, ALDH3A2, SEL1L3, FHL1, METTL9, PDIA6, LRP4, S100P, PEG10, PDGFRA, TM9SF3, CERS6, RAB15, PCGF2, SEMA3F
